# LJP007 HEPG2 24H-OTSSP167-1.11

Organism: Homo sapiens
Source: Enrichr library LINCS L1000 Chem Pert
Set type: genes differentially expressed after treatment with a drug or compound
Resource: https://clue.io/

Up-regulated or higher (78):
- ABCC4 (ATP binding cassette subfamily C member 4 (PEL blood group))
- ACP3 (acid phosphatase 3)
- ALDH1A2 (aldehyde dehydrogenase 1 family member A2)
- ALDOC (aldolase, fructose-bisphosphate C)
- AMFR (autocrine motility factor receptor)
- ANKRD28 (ankyrin repeat domain 28)
- ATP2C1 (ATPase secretory pathway Ca2+ transporting 1)
- BANK1 (B cell scaffold protein with ankyrin repeats 1)
- BHLHE41 (basic helix-loop-helix family member e41)
- BSCL2 (BSCL2 lipid droplet biogenesis associated, seipin)
- CCL5 (C-C motif chemokine ligand 5)
- CEP70 (centrosomal protein 70)
- CLDN10 (claudin 10)
- CLGN (calmegin)
- CPQ (carboxypeptidase Q)
- CREG1 (cellular repressor of E1A stimulated genes 1)
- DUSP22 (dual specificity phosphatase 22)
- DYNLT3 (dynein light chain Tctex-type 3)
- ECHDC2 (enoyl-CoA hydratase domain containing 2)
- ECI1 (enoyl-CoA delta isomerase 1)
- EEF1AKMT3 (EEF1A lysine methyltransferase 3)
- ELF3 (E74 like ETS transcription factor 3)
- EPCAM (epithelial cell adhesion molecule)
- FAM117A (family with sequence similarity 117 member A)
- FBP1 (fructose-bisphosphatase 1)
- FBXO7 (F-box protein 7)
- GALNT12 (polypeptide N-acetylgalactosaminyltransferase 12)
- GHR (growth hormone receptor)
- GUCY1B1 (guanylate cyclase 1 soluble subunit beta 1)
- HERC5 (HECT and RLD domain containing E3 ubiquitin protein ligase 5)
- IFITM1 (interferon induced transmembrane protein 1)
- ISYNA1 (inositol-3-phosphate synthase 1)
- KCTD12 (potassium channel tetramerization domain containing 12)
- LAMP3 (lysosome associated membrane protein 3)
- LRBA (LPS responsive beige-like anchor protein)
- LYN (LYN proto-oncogene, Src family tyrosine kinase)
- MAN2B1 (mannosidase alpha class 2B member 1)
- MAOA (monoamine oxidase A)
- MINDY1 (MINDY lysine 48 deubiquitinase 1)
- MLF1 (myeloid leukemia factor 1)
- MMP12 (matrix metallopeptidase 12)
- MYCL (MYCL proto-oncogene, bHLH transcription factor)
- MYLK (myosin light chain kinase)
- NLRP2 (NLR family pyrin domain containing 2)
- NRGN (neurogranin)
- OAS1 (2'-5'-oligoadenylate synthetase 1)
- OGFOD3 (2-oxoglutarate and iron dependent oxygenase domain containing 3)
- OS9 (OS9 endoplasmic reticulum lectin)
- P4HTM (prolyl 4-hydroxylase, transmembrane)
- PDCD4 (programmed cell death 4)
- PDGFRL (platelet derived growth factor receptor like)
- PFKM (phosphofructokinase, muscle)
- PLAU (plasminogen activator, urokinase)
- PRKAR2B (protein kinase cAMP-dependent type II regulatory subunit beta)
- PTGS1 (prostaglandin-endoperoxide synthase 1)
- PTN (pleiotrophin)
- PTPRD (protein tyrosine phosphatase receptor type D)
- RAI14 (retinoic acid induced 14)
- RNF11 (ring finger protein 11)
- RSAD2 (radical S-adenosyl methionine domain containing 2)
- SAMHD1 (SAM and HD domain containing deoxynucleoside triphosphate triphosphohydrolase 1)
- SEPTIN8 (septin 8)
- SERPINB9 (serpin family B member 9)
- SKAP2 (src kinase associated phosphoprotein 2)
- SPINT2 (serine peptidase inhibitor, Kunitz type 2)
- SPP1 (secreted phosphoprotein 1)
- SRGN (serglycin)
- STC1 (stanniocalcin 1)
- STEAP1 (STEAP family member 1)
- TM2D1 (TM2 domain containing 1)
- TNFAIP2 (TNF alpha induced protein 2)
- TSC22D1 (TSC22 domain family member 1)
- TUSC3 (tumor suppressor candidate 3)
- TXNIP (thioredoxin interacting protein)
- TXNL4B (thioredoxin like 4B)
- UBE2E3 (ubiquitin conjugating enzyme E2 E3)
- UBE2H (ubiquitin conjugating enzyme E2 H)
- XPO7 (exportin 7)

Down-regulated or lower (92):
- TPM4 (tropomyosin 4)
- AKR1B10 (aldo-keto reductase family 1 member B10)
- G3BP1 (G3BP stress granule assembly factor 1)
- DCN (decorin)
- PLK1 (polo like kinase 1)
- DDX3Y (DEAD-box helicase 3 Y-linked)
- CDC20 (cell division cycle 20)
- SMAD7 (SMAD family member 7)
- HSPH1 (heat shock protein family H (Hsp110) member 1)
- NOP56 (NOP56 ribonucleoprotein)
- MKKS (MKKS centrosomal shuttling protein)
- TSPAN13 (tetraspanin 13)
- CPA3 (carboxypeptidase A3)
- EZH2 (enhancer of zeste 2 polycomb repressive complex 2 subunit)
- NSG1 (neuronal vesicle trafficking associated 1)
- PNP (purine nucleoside phosphorylase)
- TNNC1 (troponin C1, slow skeletal and cardiac type)
- HSP90AA1 (heat shock protein 90 alpha family class A member 1)
- PDGFC (platelet derived growth factor C)
- ANXA3 (annexin A3)
- SNRPB (small nuclear ribonucleoprotein polypeptides B and B1)
- IVNS1ABP (influenza virus NS1A binding protein)
- TAGLN (transgelin)
- GTPBP8 (GTP binding protein 8)
- SACM1L (SAC1 like phosphatidylinositide phosphatase)
- KRT6B (keratin 6B)
- IGLL1 (immunoglobulin lambda like polypeptide 1)
- PCNA (proliferating cell nuclear antigen)
- IGHM (immunoglobulin heavy constant mu)
- CCL20 (C-C motif chemokine ligand 20)
- LTF (lactotransferrin)
- SEC23B (SEC23 homolog B, COPII component)
- CHORDC1 (cysteine and histidine rich domain containing 1)
- GLUL (glutamate-ammonia ligase)
- TCF4 (transcription factor 4)
- DLK1 (delta like non-canonical Notch ligand 1)
- TXLNA (taxilin alpha)
- GLRX (glutaredoxin)
- S100P (S100 calcium binding protein P)
- TM4SF1 (transmembrane 4 L six family member 1)
- CEMIP2 (cell migration inducing hyaluronidase 2)
- CYTL1 (cytokine like 1)
- TYMS (thymidylate synthetase)
- DHRS2 (dehydrogenase/reductase 2)
- HMGCS1 (3-hydroxy-3-methylglutaryl-CoA synthase 1)
- PTPRE (protein tyrosine phosphatase receptor type E)
- CEBPA (CCAAT enhancer binding protein alpha)
- DNAJA1 (DnaJ heat shock protein family (Hsp40) member A1)
- CCT5 (chaperonin containing TCP1 subunit 5)
- CKS2 (CDC28 protein kinase regulatory subunit 2)
- ACD (ACD shelterin complex subunit and telomerase recruitment factor)
- KRT5 (keratin 5)
- ID3 (inhibitor of DNA binding 3)
- ALDH3A1 (aldehyde dehydrogenase 3 family member A1)
- UBE2C (ubiquitin conjugating enzyme E2 C)
- KRT14 (keratin 14)
- FASTKD5 (FASTK mitochondrial RNA regulator 5)
- HSPA8 (heat shock protein family A (Hsp70) member 8)
- RASSF2 (Ras association domain family member 2)
- PFKFB3 (6-phosphofructo-2-kinase/fructose-2,6-biphosphatase 3)
- IDI1 (isopentenyl-diphosphate delta isomerase 1)
- CD24 (CD24 molecule)
- HMOX1 (heme oxygenase 1)
- CCNA2 (cyclin A2)
- IPO7 (importin 7)
- IER5 (immediate early response 5)
- HNRNPAB (heterogeneous nuclear ribonucleoprotein A/B)
- DNAJB1 (DnaJ heat shock protein family (Hsp40) member B1)
- TCN1 (transcobalamin 1)
- STK26 (serine/threonine kinase 26)
- TUBB4B (tubulin beta 4B class IVb)
- XBP1 (X-box binding protein 1)
- SERPINA3 (serpin family A member 3)
- TOR1A (torsin family 1 member A)
- CEACAM6 (CEA cell adhesion molecule 6)
- ATP1B1 (ATPase Na+/K+ transporting subunit beta 1)
- TLE1 (TLE family member 1, transcriptional corepressor)
- SUSD6 (sushi domain containing 6)
- SNRPB2 (small nuclear ribonucleoprotein polypeptide B2)
- SYNCRIP (synaptotagmin binding cytoplasmic RNA interacting protein)
- BEX1 (brain expressed X-linked 1)
- CCND2 (cyclin D2)
- TBP (TATA-box binding protein)
- RPS4Y1 (ribosomal protein S4 Y-linked 1)
- CLTC (clathrin heavy chain)
- JMJD6 (jumonji domain containing 6, arginine demethylase and lysine hydroxylase)
- ID1 (inhibitor of DNA binding 1)
- PCDH9 (protocadherin 9)
- SCAND1 (SCAN domain containing 1)
- TGFBR2 (transforming growth factor beta receptor 2)
- EIF1AY (eukaryotic translation initiation factor 1A Y-linked)
- HEATR1 (HEAT repeat containing 1)
